BMPR1A KO MOUSE GSE48092 SAMPLE 1622
Mus musculus, KEA3, kinase perturbations GEO library

Content: genes that change after a single kinase is perturbed (GEO study)

Genes (321):
1700001L05Rik, Mab21l4, Accsl, Acta1, Acta2, Actn3, Adamts1, Adgrl2, Alox15, Alox5ap, Alpl, Amotl1, Anxa1, Anxa3, Anxa5, Ap1m2, App, Arl4c, Axl, B2m, B3gnt7, Bcam, Bhlhe40, Bin1, Birc6,
Bmp1, Bmp8b, Bspry, Ca4, Cacng7, Cald1, Calml4, Camk2d, Cav1, Ccn1, Ccnd2, Ccng2, Cd44, Cdcp1, Cdk14, Cdk6, Cdkn1c, Cds1, Cgn, Chst15, Cldn6, Cldn7, Clgn, Cnn1, Cnn2,
Cnpy1, Cntfr, Col18a1, Col1a1, Col1a2, Colec12, Creb3l1, Crim1, Cripto, Crlf1, Csf1, Ctsc, Cxcl16, Cysltr1, Dbn1, Ddx3y, Ddx4, Dpp4, Dsc2, Dsp, Dstn, Dusp14, Dusp4, Dusp5, Dusp6,
Ece1, Ecm1, Edn1, Efemp1, Efna5, Egfr, Eif2s3y, Eif4g3, Endod1, Enpp2, Eomes, Epha1, Epha2, Ermp1, Errfi1, Esrrb, Etl4, F2r, F3, Fam162a, Fam3c, Fgf15, Fgf17, Fhl2, Fkbp10,
Flnc, Flt1, Fn1, Fndc3c1, Foxp4, Frem2, Fst, Fstl1, Fxyd6, G530011O06Rik, Galnt3, Gask1b, Gatm, Gba2, Gbp2, Gbp2b, Ghr, Gldc, Glipr2, Gm10340, Gm10409, Gm21953, Morrbid, Gm2237, Gm3002,
Gm3020, Gm3173, Gm3373, Gm3636, Gm3642, Gm3696, Gm5458, Eddm13, Gpa33, Gpx4, Grb10, Grhl2, Gsap, Gsn, Gsto1, H2-K1, H2-Q6, Has2, Hbegf, H13, Hs6st2, Id1, Id2, Id3, Ier3,
Ifitm1, Igf1r, Igf2, Igfbp3, Igfbp4, Igsf3, Igsf9, Irgm1, Itga3, Itga5, Itga8, Jam2, Jmjd1c, Kcnk5, Kdm8, Kirrel2, Kit, Krt18, Krt19, Krt7, Krt8, Lamb1, Lef1, Lima1, Lpar6,
Lpp, Lrp2, Lrrc2, Lrrc8c, Ltbp1, Mael, Mal2, Mcc, Mid1, Mllt6, Mmp14, Mok, Mpzl2, Map7d3, Mtx3, Myc, Myl9, Napsa, Nectin2, Neurod1, Nid2, Nlrp4a, Nodal, Nptx2, Nr0b1,
Ca2, Nt5e, Or6c8, P3h4, P4ha1, Parva, Pcdh18, Pcmtd1, Pcyox1, Pdgfb, Pdgfc, Pdlim7, Pdpn, Pea15a, Perp, Phlda1, Phlda2, Phldb2, Piezo2, Pim1, Pkdcc, Pla2g1b, Plac8, Plin2, Plk2,
Pmp22, Polg, Pon2, Ppfia4, Ppic, Ppp1r18, Ppp4r4, Prodh, Prrx2, Prtg, Psors1c2, Ptch1, Ptch2, Ptgfrn, Ptk7, Ptpn14, Ptprf, Pttg1, Qsox1, Rasef, Rbms1, Rbp1, Rdh10, Rnf128, Runx1,
Samd4, Selenon, Sema6a, Serinc5, Serpine1, Serpinh1, Sfn, Sfrp2, Sgk1, Skil, Slc16a2, Slc25a24, Slc29a1, Slc35f5, Slc38a4, Slc40a1, Slc7a7, Smad7, Smim3, Snord34, Soat1, Sox11, Sox4, Sp5, Spg11,
Spred1, Sprr2a1, St14, Stat4, Stx3, Susd4, Sycp3, Tagln, T, Tdrd5, Tes, Tet2, Tfcp2l1, Tfrc, Tgfb2, Thbs1, Timp2, Tinagl1, Tmbim1, Tmcc3, Tmem123, Tmem54, Tmem79, Tnfrsf12a, Tnfrsf19,
Tpm1, Tpm2, Tspan5, Tspan9, Tubb6, Uba1y, Unc5b, Upp1, Uspl1, Utrn, Uty, Vcl, Wls, Wnt3, Wnt7b, Wnt8a, Zbtb8a, Zfy1, Zscan4b, Zswim6, Zyx
